Set: Irinotecan_NCI-H2030
Species: Homo sapiens
Database: Harmonizome dataset Tahoe Therapeutics Tahoe 100M Perturbation Atlas
Description: Irinotecan perturbation in NCI-H2030 cell line (Tahoe Therapeutics)
Set type: drug perturbation
Association: gene-drug perturbation associations by differential expression of gene following drug perturbation
Measurement: gene expression by RNA-seq

Increased expression (100):
- SMOC1 (SPARC related modular calcium binding 1)
- PM20D1 (peptidase M20 domain containing 1)
- KYNU (kynureninase)
- PDE4D (phosphodiesterase 4D)
- PITPNC1 (phosphatidylinositol transfer protein cytoplasmic 1)
- EFNA5 (ephrin A5)
- HIVEP2 (HIVEP zinc finger 2)
- RPL37A (ribosomal protein L37a)
- SAMD4A (sterile alpha motif domain containing 4A)
- ZSWIM6 (zinc finger SWIM-type containing 6)
- BASP1 (brain abundant membrane attached signal protein 1)
- ARHGAP26 (Rho GTPase activating protein 26)
- DOCK4 (dedicator of cytokinesis 4)
- RPS8 (ribosomal protein S8)
- PHLDB2 (pleckstrin homology like domain family B member 2)
- GLIS3 (GLIS family zinc finger 3)
- NHS (NHS actin remodeling regulator)
- HLA-B (major histocompatibility complex, class I, B)
- ALCAM (activated leukocyte cell adhesion molecule)
- EXT1 (exostosin glycosyltransferase 1)
- INTS6 (integrator complex subunit 6)
- GBE1 (1,4-alpha-glucan branching enzyme 1)
- SOD2 (superoxide dismutase 2)
- AGAP1 (ArfGAP with GTPase domain, ankyrin repeat and PH domain 1)
- NEBL (nebulette)
- CMIP (c-Maf inducing protein)
- RPL31 (ribosomal protein L31)
- SIPA1L1 (signal induced proliferation associated 1 like 1)
- ATXN1 (ataxin 1)
- RPS12 (ribosomal protein S12)
- RPS6 (ribosomal protein S6)
- RPS17 (ribosomal protein S17)
- ARIH1 (ariadne RBR E3 ubiquitin protein ligase 1)
- PTPRJ (protein tyrosine phosphatase receptor type J)
- KANSL1L (KAT8 regulatory NSL complex subunit 1 like)
- PRKD1 (protein kinase D1)
- FGA (fibrinogen alpha chain)
- FAM107B (family with sequence similarity 107 member B)
- EHBP1 (EH domain binding protein 1)
- HLA-A (major histocompatibility complex, class I, A)
- GOLGB1 (golgin B1)
- PDE10A (phosphodiesterase 10A)
- HERC4 (HECT and RLD domain containing E3 ubiquitin protein ligase 4)
- MAP7 (microtubule associated protein 7)
- SPIDR (scaffold protein involved in DNA repair)
- UBASH3B (ubiquitin associated and SH3 domain containing B)
- ANKRD12 (ankyrin repeat domain 12)
- EIF4G3 (eukaryotic translation initiation factor 4 gamma 3)
- RPS27A (ribosomal protein S27a)
- ASAP1 (ArfGAP with SH3 domain, ankyrin repeat and PH domain 1)
- MIPOL1 (mirror-image polydactyly 1)
- TRIP11 (thyroid hormone receptor interactor 11)
- DST (dystonin)
- ZNRF1 (zinc and ring finger 1)
- FMNL2 (formin like 2)
- NPAS2 (neuronal PAS domain protein 2)
- PIK3R3 (phosphoinositide-3-kinase regulatory subunit 3)
- PRR16 (proline rich 16)
- RPL13A (ribosomal protein L13a)
- RPS27 (ribosomal protein S27)
- CUX1 (cut like homeobox 1)
- MBD5 (methyl-CpG binding domain protein 5)
- CALM1 (calmodulin 1)
- TNFAIP8 (TNF alpha induced protein 8)
- RPS29 (ribosomal protein S29)
- RPS3 (ribosomal protein S3)
- RPS13 (ribosomal protein S13)
- ASH1L (ASH1 like histone lysine methyltransferase)
- SLC5A3 (solute carrier family 5 member 3)
- SIK3 (SIK family kinase 3)
- PMEPA1 (prostate transmembrane protein, androgen induced 1)
- ABTB2 (ankyrin repeat and BTB domain containing 2)
- MGAT5 (alpha-1,6-mannosylglycoprotein 6-beta-N-acetylglucosaminyltransferase)
- MAML3 (mastermind like transcriptional coactivator 3)
- MYO1E (myosin IE)
- PCNX4 (pecanex 4)
- SYNE2 (spectrin repeat containing nuclear envelope protein 2)
- BICD1 (BICD cargo adaptor 1)
- NCOA2 (nuclear receptor coactivator 2)
- TTC28 (tetratricopeptide repeat domain 28)
- NF1 (neurofibromin 1)
- TPI1 (triosephosphate isomerase 1)
- ATP1B3 (ATPase Na+/K+ transporting subunit beta 3)
- SMAD2 (SMAD family member 2)
- NBEAL1 (neurobeachin like 1)
- ZNF638 (zinc finger protein 638)
- PRELID2 (PRELI domain containing 2)
- SRP14 (signal recognition particle 14)
- NFAT5 (nuclear factor of activated T cells 5)
- GCLC (glutamate-cysteine ligase catalytic subunit)
- RPS23 (ribosomal protein S23)
- COL4A5 (collagen type IV alpha 5 chain)
- NUMB (NUMB endocytic adaptor protein)
- NLK (nemo like kinase)
- DOCK5 (dedicator of cytokinesis 5)
- BRD2 (bromodomain containing 2)
- MSRB3 (methionine sulfoxide reductase B3)
- CAMKMT (calmodulin-lysine N-methyltransferase)
- UMAD1 (UBAP1-MVB12-associated (UMA) domain containing 1)
- CHD9 (chromodomain helicase DNA binding protein 9)

Decreased expression (100):
MT2A, GRAMD1B, ROBO2, TXNRD1, ERO1A, ITGB1, TFPI2, TM4SF1, HSPA5, PLOD2, HSP90B1, RTN4, AKAP12, AP2B1, SLC2A3, WDR43, RBM39, ACTG1, NAMPT, PFDN2, NPM1, USP3, ERRFI1, CRIM1, RAD21,
IER3, IGF2, YBX3, ZFAND3, TPM4, SLC38A1, FTL, NOP58, ETS1, PPP3CA, BIRC3, DGKD, EIF3H, RBM25, PTMA, YWHAZ, PTP4A1, PPP2R2A, PSMD14, PABPC1, SPAG9, TAF1D, LANCL1, ASPH, ANXA2,
GPRC5A, KHDC4, KLF6, HIF1A, ADAM17, ERBIN, MAP1LC3B, UPP1, ZNF292, NCEH1, MATR3, HNRNPU, MIS18BP1, TMSB10, PDIA6, CYRIB, NUP58, SYNCRIP, KPNB1, ZNF207, PAWR, TFG, KDM3A, UBR5, CANX,
KHDRBS1, ACTN1, RBPJ, S100A6, RHEB, ACTR3, TMEM123, ANLN, BNIP3L, EGR1, PARD3, TPD52, APP, MORF4L1, BCLAF1, CCNL1, POTEF, PDIA3, YME1L1, HSP90AA1, MYOF, WWOX, SPTBN1, VEZT, DENND4A
